# CPC001 VCAP 24H-z-leu3-vs-10.0

Organism: Homo sapiens
Source: Enrichr library LINCS L1000 Chem Pert
Set type: genes differentially expressed after treatment with a drug or compound
Resource: https://clue.io/

Up-regulated or higher (118):
- AASS (aminoadipate-semialdehyde synthase)
- ADARB1 (adenosine deaminase RNA specific B1)
- ADRA1A (adrenoceptor alpha 1A)
- ADRA2A (adrenoceptor alpha 2A)
- AKAP8L (A-kinase anchoring protein 8 like)
- ANKRD17 (ankyrin repeat domain 17)
- APBB1 (amyloid beta precursor protein binding family B member 1)
- APMAP (adipocyte plasma membrane associated protein)
- APPBP2 (amyloid beta precursor protein binding protein 2)
- ASIC2 (acid sensing ion channel subunit 2)
- ATG9A (autophagy related 9A)
- ATP2B1 (ATPase plasma membrane Ca2+ transporting 1)
- ATP5F1D (ATP synthase F1 subunit delta)
- ATP5MJ (ATP synthase membrane subunit j)
- ATRAID (all-trans retinoic acid induced differentiation factor)
- ATXN2L (ataxin 2 like)
- ATXN3 (ataxin 3)
- AURKA (aurora kinase A)
- BMP15 (bone morphogenetic protein 15)
- BMP7 (bone morphogenetic protein 7)
- BSPRY (B-box and SPRY domain containing)
- C11orf71 (chromosome 11 open reading frame 71)
- CACNG5 (calcium voltage-gated channel auxiliary subunit gamma 5)
- CALU (calumenin)
- CAPRIN1 (cell cycle associated protein 1)
- CASP1 (caspase 1)
- CD4 (CD4 molecule)
- CD81 (CD81 molecule)
- CDC14B (cell division cycle 14B)
- CENPC (centromere protein C)
- CEP170 (centrosomal protein 170)
- CEP72 (centrosomal protein 72)
- CETN1 (centrin 1)
- CHMP1B (charged multivesicular body protein 1B)
- CHMP6 (charged multivesicular body protein 6)
- CLN3 (CLN3 lysosomal/endosomal transmembrane protein, battenin)
- CLN8 (CLN8 transmembrane ER and ERGIC protein)
- CNTN1 (contactin 1)
- COL11A2 (collagen type XI alpha 2 chain)
- CREB3L1 (cAMP responsive element binding protein 3 like 1)
- CTNNA1 (catenin alpha 1)
- CYLD (CYLD lysine 63 deubiquitinase)
- DDX28 (DEAD-box helicase 28)
- DICER1 (dicer 1, ribonuclease III)
- DOCK6 (dedicator of cytokinesis 6)
- DTL (denticleless E3 ubiquitin protein ligase adapter)
- DTNA (dystrobrevin alpha)
- DVL1 (dishevelled segment polarity protein 1)
- EDEM3 (ER degradation enhancing alpha-mannosidase like protein 3)
- EML3 (EMAP like 3)
- ENPP1 (ectonucleotide pyrophosphatase/phosphodiesterase 1)
- EP300 (EP300 lysine acetyltransferase)
- ERLIN1 (ER lipid raft associated 1)
- ETV2 (ETS variant transcription factor 2)
- FAM234B (family with sequence similarity 234 member B)
- FBXL12 (F-box and leucine rich repeat protein 12)
- FKBP1A (FKBP prolyl isomerase 1A)
- FOSL2 (FOS like 2, AP-1 transcription factor subunit)
- GAPDH (glyceraldehyde-3-phosphate dehydrogenase)
- GBE1 (1,4-alpha-glucan branching enzyme 1)
- GLUL (glutamate-ammonia ligase)
- GOLGA1 (golgin A1)
- GUCA1A (guanylate cyclase activator 1A)
- H3-3B (H3.3 histone B)
- HAVCR1 (hepatitis A virus cellular receptor 1)
- HBB (hemoglobin subunit beta)
- HFE (homeostatic iron regulator)
- HLF (HLF transcription factor, PAR bZIP family member)
- HLTF (helicase like transcription factor)
- HNF4G (hepatocyte nuclear factor 4 gamma)
- HSP90B1 (heat shock protein 90 beta family member 1)
- HSPH1 (heat shock protein family H (Hsp110) member 1)
- ICA1 (islet cell autoantigen 1)
- IFT81 (intraflagellar transport 81)
- IGSF9B (immunoglobulin superfamily member 9B)
- IL15 (interleukin 15)
- IL16 (interleukin 16)
- ITGA2B (integrin subunit alpha 2b)
- JPT2 (Jupiter microtubule associated homolog 2)
- KIF18B (kinesin family member 18B)
- KLHL21 (kelch like family member 21)
- LAMA1 (laminin subunit alpha 1)
- LGALS4 (galectin 4)
- LRRC14 (leucine rich repeat containing 14)
- LYRM1 (LYR motif containing 1)
- MELK (maternal embryonic leucine zipper kinase)
- MLNR (motilin receptor)
- MRPL11 (mitochondrial ribosomal protein L11)
- MS4A12 (membrane spanning 4-domains A12)
- NOX4 (NADPH oxidase 4)
- NPC1 (NPC intracellular cholesterol transporter 1)
- NPM1 (nucleophosmin 1)
- NPY (neuropeptide Y)
- NR4A2 (nuclear receptor subfamily 4 group A member 2)
- NREP (neuronal regeneration related protein)
- PAK2 (p21 (RAC1) activated kinase 2)
- PKLR (pyruvate kinase L/R)
- PNMA2 (PNMA family member 2)
- PPIL2 (peptidylprolyl isomerase like 2)
- PRCP (prolylcarboxypeptidase)
- PSIP1 (PC4 and SRSF1 interacting protein 1)
- PSMD9 (proteasome 26S subunit, non-ATPase 9)
- PTK2B (protein tyrosine kinase 2 beta)
- PTMA (prothymosin alpha)
- RBMS1 (RNA binding motif single stranded interacting protein 1)
- RITA1 (RBPJ interacting and tubulin associated 1)
- SH3BP5 (SH3 domain binding protein 5)
- SKIC2 (SKI2 subunit of superkiller complex)
- SLC7A6 (solute carrier family 7 member 6)
- SNHG32 (small nucleolar RNA host gene 32)
- SPACA9 (sperm acrosome associated 9)
- SYK (spleen associated tyrosine kinase)
- SYNGR3 (synaptogyrin 3)
- TCP11L1 (t-complex 11 like 1)
- TPI1 (triosephosphate isomerase 1)
- UBE3B (ubiquitin protein ligase E3B)
- UBQLN2 (ubiquilin 2)
- ZNF586 (zinc finger protein 586)

Down-regulated or lower (105):
- CDR1 (cerebellar degeneration related 1)
- GPR161 (G protein-coupled receptor 161)
- B4GALT3 (beta-1,4-galactosyltransferase 3)
- ADAMTS6 (ADAM metallopeptidase with thrombospondin type 1 motif 6)
- ID2 (inhibitor of DNA binding 2)
- CNOT4 (CCR4-NOT transcription complex subunit 4)
- FAM120A (family with sequence similarity 120 member A)
- ATP6V0C (ATPase H+ transporting V0 subunit c)
- COPB2 (coat protein complex I subunit beta 2)
- P4HA2 (prolyl 4-hydroxylase subunit alpha 2)
- ARMH3 (armadillo like helical domain containing 3)
- JADE2 (jade family PHD finger 2)
- CRYAB (crystallin alpha B)
- ACOX1 (acyl-CoA oxidase 1)
- MYL9 (myosin light chain 9)
- ACSL5 (acyl-CoA synthetase long chain family member 5)
- CHRNG (cholinergic receptor nicotinic gamma subunit)
- PTK2 (protein tyrosine kinase 2)
- CBX8 (chromobox 8)
- AASDHPPT (aminoadipate-semialdehyde dehydrogenase-phosphopantetheinyl transferase)
- ADAM22 (ADAM metallopeptidase domain 22)
- ALDH6A1 (aldehyde dehydrogenase 6 family member A1)
- LAGE3 (L antigen family member 3)
- ARPC3 (actin related protein 2/3 complex subunit 3)
- RACK1 (receptor for activated C kinase 1)
- PTPRF (protein tyrosine phosphatase receptor type F)
- TATDN2 (TatD DNase domain containing 2)
- EFCAB14 (EF-hand calcium binding domain 14)
- ME2 (malic enzyme 2)
- ABCD1 (ATP binding cassette subfamily D member 1)
- CRB1 (crumbs cell polarity complex component 1)
- DOT1L (DOT1 like histone lysine methyltransferase)
- MTFR1 (mitochondrial fission regulator 1)
- SNCA (synuclein alpha)
- LSR (lipolysis stimulated lipoprotein receptor)
- FTSJ1 (FtsJ RNA 2'-O-methyltransferase 1)
- APOE (apolipoprotein E)
- DLK2 (delta like non-canonical Notch ligand 2)
- KYAT3 (kynurenine aminotransferase 3)
- FN3K (fructosamine 3 kinase)
- FBXO11 (F-box protein 11)
- CROCC (ciliary rootlet coiled-coil, rootletin)
- GGA3 (golgi associated, gamma adaptin ear containing, ARF binding protein 3)
- ELAVL1 (ELAV like RNA binding protein 1)
- CYP1A1 (cytochrome P450 family 1 subfamily A member 1)
- PROS1 (protein S)
- AGK (acylglycerol kinase)
- BAIAP3 (BAI1 associated protein 3)
- CTNNA1 (catenin alpha 1)
- OXCT1 (3-oxoacid CoA-transferase 1)
- CHD3 (chromodomain helicase DNA binding protein 3)
- GPR107 (G protein-coupled receptor 107)
- APOOL (apolipoprotein O like)
- GRM4 (glutamate metabotropic receptor 4)
- DKC1 (dyskerin pseudouridine synthase 1)
- EIF1 (eukaryotic translation initiation factor 1)
- DEGS1 (delta 4-desaturase, sphingolipid 1)
- ZSCAN12 (zinc finger and SCAN domain containing 12)
- TGFBR2 (transforming growth factor beta receptor 2)
- RECK (reversion inducing cysteine rich protein with kazal motifs)
- TENT4A (terminal nucleotidyltransferase 4A)
- AGGF1 (angiogenic factor with G-patch and FHA domains 1)
- ELK4 (ETS transcription factor ELK4)
- DUSP3 (dual specificity phosphatase 3)
- CDC25A (cell division cycle 25A)
- SPTAN1 (spectrin alpha, non-erythrocytic 1)
- FBN2 (fibrillin 2)
- ASGR2 (asialoglycoprotein receptor 2)
- CHST3 (carbohydrate sulfotransferase 3)
- ILRUN (inflammation and lipid regulator with UBA-like and NBR1-like domains)
- ASB1 (ankyrin repeat and SOCS box containing 1)
- DUSP7 (dual specificity phosphatase 7)
- ANK2 (ankyrin 2)
- DNAH17 (dynein axonemal heavy chain 17)
- ERBB2 (erb-b2 receptor tyrosine kinase 2)
- CMA1 (chymase 1)
- CALM3 (calmodulin 3)
- CASP7 (caspase 7)
- ALDH4A1 (aldehyde dehydrogenase 4 family member A1)
- ART3 (ADP-ribosyltransferase 3 (inactive))
- PLCB3 (phospholipase C beta 3)
- CD4 (CD4 molecule)
- GLRA2 (glycine receptor alpha 2)
- TNFRSF21 (TNF receptor superfamily member 21)
- ZYX (zyxin)
- VIPAS39 (VPS33B interacting protein, apical-basolateral polarity regulator, spe-39 homolog)
- RFX5 (regulatory factor X5)
- CASP3 (caspase 3)
- NGRN (neugrin, neurite outgrowth associated)
- GNA11 (G protein subunit alpha 11)
- IKBKB (inhibitor of nuclear factor kappa B kinase subunit beta)
- SMNDC1 (survival motor neuron domain containing 1)
- CHIC2 (cysteine rich hydrophobic domain 2)
- IFT122 (intraflagellar transport 122)
- GRB10 (growth factor receptor bound protein 10)
- ZC2HC1C (zinc finger C2HC-type containing 1C)
- ODR4 (odr-4 GPCR localization factor homolog)
- DSP (desmoplakin)
- IFRD2 (interferon related developmental regulator 2)
- CETN3 (centrin 3)
- MAPKAPK2 (MAPK activated protein kinase 2)
- ACSL3 (acyl-CoA synthetase long chain family member 3)
- DNAJB1 (DnaJ heat shock protein family (Hsp40) member B1)
- SLC25A46 (solute carrier family 25 member 46)
- FAM184A (family with sequence similarity 184 member A)
